Organism: Mus musculus
Source: Enrichr library RummaGEO DrugPerturbations 2025
Set type: genes differentially expressed after treatment with a drug or compound
Resource: https://rummageo.com/

Up-regulated or higher (11):
Gins1, Il2rg, Map3k14, Pkn3, Rgl3, Scube2, Slc16a8, Slc37a2, Snorc, Tbx2, Tex26

Down-regulated or lower (7):
Gad2, Gstk1, Kcne3, Nnat, Prdm12, Top6bl, Tuba8

Gene set: GSE141667 3 V 10 COCAINE MOUSE
Study: GSE141667
